Organism: Homo sapiens
Source: Enrichr library LINCS L1000 Chem Pert
Set type: genes differentially expressed after treatment with a drug or compound
Resource: https://clue.io/

Up-regulated or higher (33):
- IGHM (immunoglobulin heavy constant mu)
- HSP90B1 (heat shock protein 90 beta family member 1)
- ZNF586 (zinc finger protein 586)
- IL16 (interleukin 16)
- C6orf62 (chromosome 6 open reading frame 62)
- DNAJB4 (DnaJ heat shock protein family (Hsp40) member B4)
- EML3 (EMAP like 3)
- FOXC2 (forkhead box C2)
- AP3S2 (adaptor related protein complex 3 subunit sigma 2)
- MELK (maternal embryonic leucine zipper kinase)
- HSPH1 (heat shock protein family H (Hsp110) member 1)
- PPP1R17 (protein phosphatase 1 regulatory subunit 17)
- BTF3P11 (basic transcription factor 3 pseudogene 11)
- EEF1D (eukaryotic translation elongation factor 1 delta)
- CRHR1 (corticotropin releasing hormone receptor 1)
- NPAS2 (neuronal PAS domain protein 2)
- PKLR (pyruvate kinase L/R)
- HOMER2 (homer scaffold protein 2)
- C2orf68 (chromosome 2 open reading frame 68)
- ADGRL4 (adhesion G protein-coupled receptor L4)
- NRG1 (neuregulin 1)
- DNAJC22 (DnaJ heat shock protein family (Hsp40) member C22)
- DVL1 (dishevelled segment polarity protein 1)
- KAT6B (lysine acetyltransferase 6B)
- NPM1 (nucleophosmin 1)
- DICER1 (dicer 1, ribonuclease III)
- BSPRY (B-box and SPRY domain containing)
- URI1 (URI1 prefoldin like chaperone)
- HTR3A (5-hydroxytryptamine receptor 3A)
- ZKSCAN5 (zinc finger with KRAB and SCAN domains 5)
- APOE (apolipoprotein E)
- PHGDH (phosphoglycerate dehydrogenase)
- ST8SIA3 (ST8 alpha-N-acetyl-neuraminide alpha-2,8-sialyltransferase 3)

Down-regulated or lower (26):
CD81 METTL4 KCND3 CLN3 DNAH17 IGFALS ADCY2 PDE4DIP ATXN1 ADCY9 ADRB2 CEP85 DEPDC1 RPAP1 ANKRD12 ARMC9 IL17RC NOC2L ARRB2 LETM1 F7 BIRC3 CACNA1I HTR5A KAZN
EP300

Gene set: CPC003 PC3 6H-BRD-K37865504-10.0
